# RABL2B

Organism: Homo sapiens
Source: CM4AI KOLF21J CRISPRi Gene Perturbation Atlas, Harmonizome

Up-regulated genes (227):
IGFBP7, IGIP, C9orf57, AKR7L, ADAM21, CHCHD5, CELF6, OR56A1, C22orf31, RNF17, TEX53, SLC7A4, SPAAR, SMIM22, ABCE1, FLACC1, LPAR5, MEIKIN, SLC6A3, LMNTD2, ZC3H11D, AMBP, GAN, NEU4, SPI1,
C8G, HBG2, KLK7, TMEM89, MAGED4, CARD16, H2BW2, CCDC198, LRRC8E, CLCNKB, C22orf42, ZNHIT6, ZFP92, IFNL4, MEIOSIN, LRRC31, OR2A7, CLEC4D, OCM, MSMP, UNC45B, TMPRSS12, NRROS, POMC, FAM86B2,
GPRC5A, MBOAT4, KCNK15, KCNA2, TMEM212, DERL2, ZNF703, PLVAP, C8orf74, STARD6, FAM209A, SH2D6, SIX6, ANGPT4, ELOVL3, OIT3, P2RX1, MEPE, LGMN, SUN3, SHCBP1L, MMP3, CALR3, IMPG2, GPR37L1,
CCDC27, MYH15, PSAT1, CBLIF, TCEAL4, CFAP141, CTRC, ZPBP, ST6GALNAC1, RHCG, ACE2, CERS3, TUBA4B, BMP5, ZAP70, HS6ST1, HIC1, C1orf105, CD6, SPOCK2, PIK3C2A, GRXCR2, ZNF286A, GJD2, AKAP14,
NDRG4, SPHKAP, LY6G6C, SLC38A3, CABCOCO1, APOL1, IER5L, HNF4G, CIST1, MUC5B, HES7, HUS1B, OSR2, RPS5, HMGXB3, FAM25A, CLNK, NPIPA9, MGAM, DDX53, WNT11, CPSF4L, ENPP3, DDB2, PGLYRP2,
MAFA, RBMXL2, ST8SIA4, TSPAN16, CAPN9, SERPINA12, MAB21L1, NTHL1, CLDN23, OAS2, OR2A1, ANXA1, PRSS36, HBA1, HSPE1, LRRC66, SPACA9, GPR62, GLB1L2, C3AR1, C9orf152, DIO3, SPRN, ZNF746, PDE1B,
MS4A8, EXOC6, PTF1A, CLPSL1, SRP14, IL4, LITAFD, FAM78B, PXT1, BSND, FAM186A, CRYGN, ZC3H18, BARX1, LHFPL7, LRIT3, GBP4, DLX4, LMOD2, STYXL2, DRD5, LRRD1, UPK3A, SLC30A10, LAMP3,
FAM240A, MYD88, PLCXD3, GPRASP1, TMIGD2, SPINT3, SLC35D3, PET100, RBBP8NL, LEF1, LTB4R2, DNAJB12, GPR21, IRF8, MTERF4, KCNH3, DSC1, CD300A, FAM25G, CCNA1, ARMH2, LCT, DNAH12, C1orf141, OR2AJ1,
CDH5, MLF1, SLC22A13, NMUR1, OR10G3, PPP1R15A, BRDT, GOLGA8K, CAPN14, CSRP3, PRDM7, ATP13A5, GSDMC, KIF19, NPIPA5, LRRC55, ADAM12, ANKRD2, WFDC13, GOLGA6C, NTRK2, RPL30, TMPRSS4, H2BC6, CDK5RAP1,
MTMR9, SIGLEC15
